Organism: Homo sapiens
Source: Enrichr library LINCS L1000 Chem Pert Consensus Sigs
Set type: genes differentially expressed after treatment with a drug or compound
Resource: https://maayanlab.cloud/sigcom-lincs/#/Download

Up-regulated or higher (246):
DLX2 SPOUT1 STIP1 AURKB PPARG DRAM1 HSPB8 ITGBL1 KRT2 DNAAF5 PLPP1 GINS4 PRPS1 PRTN3 ADGRF5 CCP110 NBEA MSH2 MCM10 ATP5F1D DNAJA3 FARSA HNRNPA0 PROM1 RBPMS
COL10A1 NRIP3 ARL6IP1 SMYD2 ARG1 HSPA8 ESRP2 RCAN1 EML1 POSTN TENT5A EIF3B GEM PTPN13 METTL8 ANP32E SLC75A1 SIVA1 NID1 CDCA8 ITGA4 PXMP2 HLA-C PPP2R5E CDC25A
HNRNPF DLGAP5 GAREM1 ELN RFC5 CCT2 EXOC5 CTSG DCN CDC45 PDAP1 PGC KCNS3 IDO1 SFTPA2 PRIM2 MTCL1 CBFA2T3 IFI44L RPS4Y1 AMIGO2 POLR2I CIDEA LMNB1 ERG
CD207 DHRS3 RRP12 EREG SLC16A7 SLC5A6 NPR3 PLEKHA5 TSPAN13 HAT1 TRMT5 MRTO4 GTF3C4 PHB2 FUS TUBB4B TRIM16 NSD2 ITGA6 BIRC5 HAL ELANE USP13 PRMT1 CKB
DBN1 DCAF10 UBE2M CDCA4 CDKN3 EFNB2 PLEK TRHDE TTC39A STK39 PLK1 ADGRA3 MGLL DLC1 KLHDC3 SMYD3 CDK2AP1 GALC RUVBL2 TNFAIP6 MRPL20 ABCF2 BYSL GUCY1A1 WDR76
EGR1 SCUBE2 COL21A1 MIOS CD200 MRPS2 GNAI1 SCRN1 NREP LOXL2 SORBS2 NKX2-1 LPL SRC GUCY1B1 COPS7A SHQ1 RAB5C RGCC CA2 IMPA2 FERMT2 PEG10 RHOBTB3 PIN1
DLST PDE4B MCM6 MMP7 NFKB2 NFATC3 UBE2S GPI CIT PMPCA SLCO4A1 PALMD SERBP1 CCNA2 ADRM1 APBB2 GSE1 CITED2 PFN2 TPBG TCIM AP1S1 SKAP2 DKK1 SLC35E1
IDE SLC6A3 CREB1 BBOF1 PLAC8 CDCA3 ASPN LOX OLFM1 COL4A2 CCNF COL5A1 CRISP3 SRM ZNF544 ZNF512B RDX PER3 MAT2A CASP2 SOD2 MTHFD1 APOLD1 EIF5 SPOCK1
C4BPA ANXA10 NEBL TUBB RAB23 NXN GNAQ PDP1 IPO5 LUM PRIM1 STC2 PLPP3 PTGES POLE ACTB CNPY3 LCE2B TLK2 AKR1C2 YBX3 ATAD2 PTGER3 ENTR1 ZBTB18
DAPK1 GFRA1 PLK2 TSPYL5 DSC1 SET POLG2 MCM5 TIMP3 MCM2 MOXD1 PDGFRB SNU13 ADAMTS5 FBN1 COL2A1 KIF20A UBE2C NOL3 TRIM14 ADRB2

Down-regulated or lower (249):
AAMDC, ABCB1, ABLIM1, ACAT2, ACSF2, ADAMDEC1, AHNAK, AKR1B10, AMT, ANG, ANXA1, ANXA13, APOA1, APOC1, APOC2, AQP3, ARHGEF3, ARPP19, ATP10B, ATP6V0E1, BASP1, BCHE, BCL10, BDH2, BEX4,
C1QA, C1QB, C2, C3, C7, CALML4, CAMK2N1, CAMLG, CAST, CCL19, CD14, CD163, CD3D, CD52, CD81, CD9, CDH17, CDH2, CDKN1A, CDX1, CEACAM5, CES2, CFI, CHI3L1, CHN2,
CHP1, CLCA1, CLCA2, CLDN7, CLNS1A, CNIH4, CNOT4, COX7B, CPS1, CPVL, CSTA, CSTB, CTSB, CTSC, CTTN, CXADR, CXCL8, CYFIP2, CYP3A5, CYP51A1, DDIT4, DEFA6, DHCR24, DHRS2, DNAJB9,
DSG3, ECM1, EDN3, EFNA1, FABP1, FAM162A, FCGBP, FGB, FKBP11, FRMD4B, FUT3, GAB2, GATA6, GBP2, GM2A, GOLGA8A, GOLT1B, GPA33, GPX2, GRN, GSTP1, HEPH, HERPUD1, HMGCS1, HMOX1,
HOPX, HSPA6, IFI27, IGFBP4, IGFBP6, IL1R2, IL32, INSIG1, IQGAP2, ISG20, ITGB7, KCTD12, KLF5, KLHL24, KRT13, KRT14, KRT15, KRT18, KRT20, KRT5, KRT6A, KRT6B, KRT7, KRT81, LAMTOR3,
LEF1, LGALS4, LRP10, LRRC19, LSM8, LXN, LY96, MAFB, MAGEA12, MAGEA3, MAGEA6, MAGED2, MAOA, MATN2, MBD2, MEIS1, MERTK, MICALL1, MINK1, MRPS30, MS4A4A, MS4A6A, MSLN, MSMO1, MT1G,
MT1H, MT1HL1, MT1X, MT2A, MUC2, MUC5B, MXI1, NDFIP1, NDRG1, NOX1, NPTN, NSG1, NTS, NYNRIN, OLFM4, PAK1, PAN2, PDIA4, PDLIM4, PI3, PIK3IP1, PIP, PLA2G2A, PLTP, PRAME,
PRKACB, PTGER4, PTN, QPRT, RAB29, RARRES1, RBM34, RBP1, REG1A, RESF1, RGS10, RGS5, RHOB, RPS27L, S100A10, S100A11, S100A14, S100A9, SAR1B, SAT1, SCD, SCPEP1, SDCBP, SEL1L3, SELENOP,
SERINC5, SERPINA1, SERPINB2, SERPINE2, SGK1, SGPL1, SLC2A10, SLC30A1, SLC33A1, SLC35F2, SLC67A1, SLC7A7, SLC7A8, SMAD2, SOX15, SPINK2, SPRR2B, SRGN, STK17A, SULT1C2, TCIRG1, TCTA, TDO2, TM4SF1, TMEM176B,
TMEM255A, TMEM41B, TMT1A, TNFRSF10B, TNNT1, TOB1, TPP1, TRIM22, TSC22D1, TSPAN8, TST, TXNDC9, TYMP, UBE2B, UCP2, UGT2B15, UGT2B17, UPP1, VIM, VOPP1, VPS4B, WT1, ZFAND6, ZG16

Set: Ganglioside
